BRD-K99100679
Homo sapiens, Harmonizome dataset LINCS L1000 CMAP Chemical Perturbation Consensus Signatures

Set type: small molecule perturbation
Association: gene-small molecule associations by differential expression of gene following small molecule perturbation
Measurement: gene expression by L1000 assay

Increased expression (221):
NAA50, NPTN, REEP5, ACTR2, MMADHC, ARPC5, TM9SF2, MORF4L1, PHF20L1, SRF, ACTR3B, NSA2, CNIH1, DDX46, SFMBT1, PDS5B, RPL21, DCK, NEK4, PAX9, PUS3, ZNF37BP, GTF2H5, CGGBP1, SEC23A,
UBE2V2, ANKH, STEAP1, FCF1, EDDM3B, RRAGA, SMC4, UGGT2, HMGN1, TREM1, MAT2B, MEPE, SH3GL2, UBXN2B, COQ2, PTPRO, FUT9, BMP8A, KLHL23, EIF3H, HNMT, R3HDM1, CYRIB, ATP6V1A, ING2,
MAD2L1BP, TIAL1, ZNF518A, RPS4X, ATP5MG, FBXO9, ADI1, AP1AR, TFDP1, USP1, MRPL35, ODC1, CAB39, LRIF1, CBFA2T2, COQ3, ETFA, DGCR11, SRSF7, DEK, ELSPBP1, ZFP64, PMPCB, RPS23, CMPK1,
RFPL1S, CRISP1, ST8SIA1, STARD7, UQCRFS1, DHPS, TAB2, BICRAL, FAS, ZNF692, N4BP2L2, AGO4, IBSP, FOXC1, PUM2, NIF3L1, BTBD8, ATXN10, ARF4, MAPK1IP1L, MAP2K1, DPP8, CDK8, TMEM248, ALKBH4,
NFYB, PYGO1, KCNB1, FDX1, ATP5F1A, MNS1, ARSB, COL11A1, ITCH, DPY19L2P2, YBX1, CCNI, SRRM1, IFNG, MYO5A, ESD, DBF4, RPL7A, GIN1, MTREX, CHMP2B, RAB3GAP1, BZW2, DPF1, UBE2E3,
FZD3, DGKB, RAB5A, DEF8, MAGEA8, GFPT1, MYO5C, EIF2S2, RAD52, MDH2, FOXG1, SGCB, BID, GGCX, PSMA6, PDLIM5, NR1I2, RUSC2, KCNN2, STRAP, ITFG1, RAB23, HOXA1, SPCS1, EPM2A,
CENPN, RPS24, EMC8, ZKSCAN3, BBIP1, MAPKAPK5, GDI2, CRYGB, C11orf71, RPS18, ACAT2, DHX29, PCDHA9, CHMP3, KDELR2, CSNK1G3, RPS14, BCKDHB, PTGES3, DNAJB12, ATP1B3, NUDT13, ANKRD36, PDCD6IP, STAM2,
ATAD2, ZNF280D, DLEU1, SMC2, PSMA4, THAP1, SV2B, RPS10, LMO7, CEP55, TIGAR, NUP155, AIMP2, ANAPC10, RCHY1, NSUN6, PPP4R3A, DYRK4, EBAG9, TDRD3, MUS81, MATR3, GPR85, ARCN1, MTHFD2L,
SMNDC1, CREB1, OBI1, LRRC2, RPS3A, NOL4, RINT1, NAA11, LSM14B, LIG4, RASA1, UBE2B, TTC33, SRP14, ADAM7, TUBGCP3, OLR1, H2BC21, ZNF117, ETV7, PHACTR2

Decreased expression (199):
EMID1, QPRT, TNIP2, CXCL14, PTPN6, TMEM120B, MICAL1, RBPMS, DEFA6, PCBD1, RET, TMEM140, PLAT, SPRY1, F2RL2, SIGIRR, MYL6B, P2RX4, FAM3A, PRKD2, LAGE3, SERPINB9, BIN1, PRSS12, DDAH2,
STK17A, SLC75A1, NISCH, CRABP2, DRAM1, FAM50A, LIMS3, ECH1, RRAD, PSEN2, LGALS3BP, CD63, MMP26, HDAC6, SH2D3C, IRF7, TUBA1A, HPSE2, PROM1, TEC, ADAMTS8, VIM, NT5M, ITIH5, LTBP4,
RYR1, SHFL, TNFSF10, RAPGEF5, PRKAB1, ABCA3, WFDC2, MYO15B, HSPB8, IFITM1, WHRN, LPAR1, SLC17A3, MLEC, MX1, SRPX, ZSCAN18, RAP1GAP, TNFRSF25, CCL2, MYG1, DENND1C, ARAF, TNFRSF10B, PMAIP1,
RND3, SAP30BP, SLC52A1, MYH3, PAX8, ADCYAP1R1, ALDH1A2, DENND3, MMP10, ITPR3, TMCC1, SEC24C, ACTR1A, P2RX1, SLC34A2, TBX6, GUCY1A2, IRF9, ADGRA2, MTUS1, GALNT6, BBOX1, S100A6, CSH1, PTHLH,
PRR5, LAMP3, MPZ, RFXANK, SV2C, ZAP70, PLIN2, ACVRL1, PGGHG, ARFIP2, CXCR4, NUCB1, ABCB9, OGFOD3, NDRG4, FRMPD1, PLEKHA4, FANCA, NME3, NAA10, MT4, SPON2, SMUG1, ZNF385D, BMS1,
MAP3K12, FBN2, SERPINB6, MATN1, CDHR5, BEX4, ITGAL, TCEA2, ITGB7, SLC48A1, CUEDC2, HOXB7, CD19, CDHR2, VWF, PPP1R15A, TEX28, ALDH1A3, STAB1, NELFA, GPR50, GBA1LP, AREL1, DRICH1, SEL1L3,
PTGDS, GBA3, CHRNA1, LY6E, IRGQ, TRAF3IP2, MAP4, RALY, LAX1, FOXP3, PGRMC1, EMX2, RNF24, FBXL15, ARHGEF10, OSBPL3, SCN10A, SLC16A8, ABHD2, FAM30A, RTN2, SACS, CD226, CSF1, NACAD,
STAT5A, RHBDF2, BBLN, CBR3, PBXIP1, FES, SLC12A7, BANK1, ABI3BP, FLAD1, ATF6B, GPER1, SCGB2A1, VPS16, DHRS3, BCAP31, WDR13, ABL2, RENBP, SMPDL3B, KAZN, PDPR, CCDC22, WBP2
